LJP006 LNCAP 3H-torin-1-0.37
Homo sapiens, Enrichr library LINCS L1000 Chem Pert

Set type: genes differentially expressed after treatment with a drug or compound
Resource: https://clue.io/

Up-regulated or higher (54):
- ADD3 (adducin 3)
- ATM (ATM serine/threonine kinase)
- BIK (BCL2 interacting killer)
- CAPN1 (calpain 1)
- CD14 (CD14 molecule)
- CD59 (CD59 molecule (CD59 blood group))
- CDKN2A (cyclin dependent kinase inhibitor 2A)
- CHI3L1 (chitinase 3 like 1)
- COL3A1 (collagen type III alpha 1 chain)
- COL6A3 (collagen type VI alpha 3 chain)
- CXCL8 (C-X-C motif chemokine ligand 8)
- CYBB (cytochrome b-245 beta chain)
- CYP1B1 (cytochrome P450 family 1 subfamily B member 1)
- DACT1 (dishevelled binding antagonist of beta catenin 1)
- ENC1 (ectodermal-neural cortex 1)
- GBP2 (guanylate binding protein 2)
- GOLGA8A (golgin A8 family member A)
- GOLGA8B (golgin A8 family member B)
- GPR137B (G protein-coupled receptor 137B)
- HLA-DPA1 (major histocompatibility complex, class II, DP alpha 1)
- IFITM3 (interferon induced transmembrane protein 3)
- IKBKE (inhibitor of nuclear factor kappa B kinase subunit epsilon)
- KMO (kynurenine 3-monooxygenase)
- KRT17 (keratin 17)
- KRT19 (keratin 19)
- LTF (lactotransferrin)
- MARCKS (myristoylated alanine rich protein kinase C substrate)
- MUC5B (mucin 5B, oligomeric mucus/gel-forming)
- NAV3 (neuron navigator 3)
- NRIP1 (nuclear receptor interacting protein 1)
- NUPR1 (nuclear protein 1, transcriptional regulator)
- OLFM1 (olfactomedin 1)
- PAPSS2 (3'-phosphoadenosine 5'-phosphosulfate synthase 2)
- PDGFRA (platelet derived growth factor receptor alpha)
- PIP (prolactin induced protein)
- PLAT (plasminogen activator, tissue type)
- POSTN (periostin)
- PRKAR2B (protein kinase cAMP-dependent type II regulatory subunit beta)
- SCGB2A1 (secretoglobin family 2A member 1)
- SCGB2A2 (secretoglobin family 2A member 2)
- SELENOP (selenoprotein P)
- SESN1 (sestrin 1)
- SLC1A1 (solute carrier family 1 member 1)
- SMAD3 (SMAD family member 3)
- SOX4 (SRY-box transcription factor 4)
- STX16 (syntaxin 16)
- TAGLN (transgelin)
- TBC1D4 (TBC1 domain family member 4)
- TFF3 (trefoil factor 3)
- THBS2 (thrombospondin 2)
- TLE1 (TLE family member 1, transcriptional corepressor)
- TRIM22 (tripartite motif containing 22)
- TSPO (translocator protein)
- ZMAT3 (zinc finger matrin-type 3)

Down-regulated or lower (27):
- ACTN1 (actinin alpha 1)
- CACNA2D2 (calcium voltage-gated channel auxiliary subunit alpha2delta 2)
- SLC27A2 (solute carrier family 27 member 2)
- HSPA2 (heat shock protein family A (Hsp70) member 2)
- ALDH1A2 (aldehyde dehydrogenase 1 family member A2)
- SDC1 (syndecan 1)
- GCH1 (GTP cyclohydrolase 1)
- H1-0 (H1.0 linker histone)
- TENT5A (terminal nucleotidyltransferase 5A)
- AKR1C2 (aldo-keto reductase family 1 member C2)
- AQP1 (aquaporin 1 (Colton blood group))
- AKR1C3 (aldo-keto reductase family 1 member C3)
- MAT2A (methionine adenosyltransferase 2A)
- PPP1R3C (protein phosphatase 1 regulatory subunit 3C)
- HPGD (15-hydroxyprostaglandin dehydrogenase)
- MALL (mal, T cell differentiation protein like)
- SUB1 (SUB1 regulator of transcription)
- CEACAM6 (CEA cell adhesion molecule 6)
- TSPYL5 (TSPY like 5)
- HLA-DQA1 (major histocompatibility complex, class II, DQ alpha 1)
- TSPAN13 (tetraspanin 13)
- GATA3 (GATA binding protein 3)
- TSPAN7 (tetraspanin 7)
- CHAC1 (ChaC glutathione specific gamma-glutamylcyclotransferase 1)
- DDIT4 (DNA damage inducible transcript 4)
- DLK1 (delta like non-canonical Notch ligand 1)
- ETV5 (ETS variant transcription factor 5)
